Gene set: BD-68-PM33_10uM
Species: Homo sapiens
Database: Harmonizome dataset NIBR DRUG-seq U2OS MoA Box Gene Expression Profiles
Description: Dose=10uM, Crt 0066101, protein kinase d inhibitor targeting PKD1 (Novartis, 136189563)
Link: https://pubchem.ncbi.nlm.nih.gov/compound/136189563
Set type: drug perturbation
Association: gene-drug perturbation associations by differential expression of gene following drug perturbation
Measurement: gene expression by RNA-seq

Increased expression (39):
RPS14, RPLP1, RPL18A, RPL37A, UQCR10, RPL18, S100A6, MZT2A, MZT2B, C19orf33, RPL28, RPLP2, ROMO1, RPS21, NDUFA11, RPL34, S100A2, RPS18, COX6B1, GSTP1, RPS19, RPS27, RPL38, RPS15, RPL35A,
RPL8, FAU, OAZ1, LGALS1, S100A9, MRPL14, RPL13A, RPL27, KRT18, RPL36, MDH2, COX8A, TMSB10, HCFC1R1

Decreased expression (2):
- PSTPIP2 (proline-serine-threonine phosphatase interacting protein 2)
- SERPINE1 (serpin family E member 1)
